Organism: Homo sapiens
Source: PTMsigDB
Category: sites that change under a drug in P100 assays

Proteins with sites that go up (126):
- ABCC1 (ATP binding cassette subfamily C member 1 (ABCC1 blood group)): S930 up
- AHNAK (AHNAK nucleoprotein): S5552 up; S559 up
- AKAP12 (A-kinase anchoring protein 12): S514 up
- AKAP13 (A-kinase anchoring protein 13): S1565 up
- ASAP3 (ArfGAP with SH3 domain, ankyrin repeat and PH domain 3): S286 up
- BAZ1B (bromodomain adjacent to zinc finger domain 1B): S361 up
- BBX (BBX high mobility group box domain containing): S243 up
- BUB1B (BUB1 mitotic checkpoint serine/threonine kinase B): S543 up
- CAST (calpastatin): S34 up
- CBX4 (chromobox 4): S291 up
- CCDC137 (coiled-coil domain containing 137): S19 up
- CCNE2 (cyclin E2): S21 up
- CCNL1 (cyclin L1): S374 up
- CD2AP (CD2 associated protein): S510 up
- CDCA3 (cell division cycle associated 3): S68 up
- CDYL (chromodomain Y like): S149 up
- CEP131 (centrosomal protein 131): S78 up
- CEP170 (centrosomal protein 170): S838 up; S971 up
- CEP170B (centrosomal protein 170B): S492 up
- CHD4 (chromodomain helicase DNA binding protein 4): S428 up
- CKAP4 (cytoskeleton associated protein 4): S17 up
- CLIP1 (CAP-Gly domain containing linker protein 1): S204 up
- DOCK9 (dedicator of cytokinesis 9): S21 up
- DPYSL3 (dihydropyrimidinase like 3): T509 up
- DSTN (destrin, actin depolymerizing factor): S3 up
- DTNA (dystrobrevin alpha): S662 up
- DYNC1LI1 (dynein cytoplasmic 1 light intermediate chain 1): S510 up
- EBAG9 (estrogen receptor binding site associated antigen 9): S36 up
- EDC3 (enhancer of mRNA decapping 3): S161 up
- EHBP1 (EH domain binding protein 1): S759 up
- FOXN3 (forkhead box N3): S448 up
- GEMIN7 (gem nuclear organelle associated protein 7): T3 up
- GOLGA4 (golgin A4): S71 up
- GON4L (gon-4 like): S1255 up
- GTPBP4 (GTP binding protein 4): S558 up
- HJURP (Holliday junction recognition protein): S412 up
- HNRNPA2B1 (heterogeneous nuclear ribonucleoprotein A2/B1): S225 up
- HNRNPM (heterogeneous nuclear ribonucleoprotein M): S452 up
- HNRNPU (heterogeneous nuclear ribonucleoprotein U): S26 up; S4 up
- HSPB1 (heat shock protein family B (small) member 1): S15 up
- HUWE1 (HECT, UBA and WWE domain containing E3 ubiquitin protein ligase 1): S1084 up
- ID2 (inhibitor of DNA binding 2): S14 up
- IGF2R (insulin like growth factor 2 receptor): S2409 up
- IRF2BP1 (interferon regulatory factor 2 binding protein 1): S453 up
- ITGB4 (integrin subunit beta 4): S1474 up
- JPT2 (Jupiter microtubule associated homolog 2): S173 up
- KLC4 (kinesin light chain 4): S554 up
- LARP4B (La ribonucleoprotein 4B): S718 up
- LATS2 (large tumor suppressor kinase 2): S576 up
- LDB1 (LIM domain binding 1): S302 up
- LMNB1 (lamin B1): S23 up; S391 up
- MACF1 (microtubule actin crosslinking factor 1): S1367 up
- MAP7D1 (MAP7 domain containing 1): S399 up; S446 up
- MAPKBP1 (mitogen-activated protein kinase binding protein 1): S18 up
- MAPRE1 (microtubule associated protein RP/EB family member 1): S155 up
- MARCKSL1 (MARCKS like 1): S36 up
- MED26 (mediator complex subunit 26): S535 up
- MEIS1 (Meis homeobox 1): S196 up
- MID1 (midline 1): S96 up
- MISP (mitotic spindle positioning): S471 up
- MKI67 (marker of proliferation Ki-67): S2588 up
- MTA1 (metastasis associated 1): T564 up
- MTDH (metadherin): S298 up
- MTMR4 (myotubularin related protein 4): S629 up
- MYL6 (myosin light chain 6): S57 up
- MYO18B (myosin XVIIIB): S2495 up
- NCOR1 (nuclear receptor corepressor 1): S1322 up
- NFRKB (nuclear factor related to kappaB binding protein): S298 up
- NOC2L (NOC2 like nucleolar associated transcriptional repressor): S56 up
- NOL9 (nucleolar protein 9): S487 up
- NOLC1 (nucleolar and coiled-body phosphoprotein 1): S538 up; S623 up
- NOP2 (NOP2 nucleolar protein): S732 up
- NPM1 (nucleophosmin 1): S137 up
- OCIAD1 (OCIA domain containing 1): S123 up
- PDS5B (PDS5 cohesin associated factor B): S1383 up
- PHLDB1 (pleckstrin homology like domain family B member 1): S461 up
- PITPNM3 (PITPNM family member 3): S321 up
- PJA2 (praja ring finger ubiquitin ligase 2): S309 up
- PLEC (plectin): S21 up
- PLEKHO2 (pleckstrin homology domain containing O2): S390 up
- PPIG (peptidylprolyl isomerase G): S687 up
- PPP1R35 (protein phosphatase 1 regulatory subunit 35): S52 up
- PRP4K (pre-mRNA processing factor kinase PRP4K): S277 up
- PRRC2B (proline rich coiled-coil 2B): S416 up
- PTGES3 (prostaglandin E synthase 3): S113 up
- RALBP1 (ralA binding protein 1): S645 up
- RBM26 (RNA binding motif protein 26): S127 up
- RBMX (RNA binding motif protein X-linked): S261 up
- REPS1 (RALBP1 associated Eps domain containing 1): S537 up
- RHBDF1 (rhomboid 5 homolog 1): S76 up
- RNPEP (arginyl aminopeptidase): S7 up
- RPS18 (ribosomal protein S18): S2 up
- RPS29 (ribosomal protein S29): S9 up
- RPS6KA4 (ribosomal protein S6 kinase A4): S745 up
- RPS8 (ribosomal protein S8): T130 up
- RSL1D1 (ribosomal L1 domain containing 1): S361 up
- SAFB2 (scaffold attachment factor B2): S444 up
- SELENON (selenoprotein N): S13 up
- SEPTIN9 (septin 9): S85 up
- SH3BP1 (SH3 domain binding protein 1): S550 up
- SLC4A1AP (solute carrier family 4 member 1 adaptor protein): S82 up
- SLC4A7 (solute carrier family 4 member 7): S233 up
- SMARCA5 (SNF2 related chromatin remodeling ATPase 5): S116 up
- SPAG1 (sperm associated antigen 1): S423 up
- SPTBN1 (spectrin beta, non-erythrocytic 1): S2102 up
- SVIL (supervillin): S319 up
- TBC1D25 (TBC1 domain family member 25): S506 up
- TCOF1 (treacle ribosome biogenesis factor 1): S1350 up
- TLE1 (TLE family member 1, transcriptional corepressor): S286 up
- TNS1 (tensin 1): T775 up
- TOP2B (DNA topoisomerase II beta): S1522 up; S1524 up
- TP53BP1 (tumor protein p53 binding protein 1): S1094 up
- TRAF1 (TNF receptor associated factor 1): S66 up
- TRIM24 (tripartite motif containing 24): S811 up
- TRIM33 (tripartite motif containing 33): S862 up
- U2SURP (U2 snRNP associated SURP domain containing): S67 up
- USP24 (ubiquitin specific peptidase 24): S1299 up
- VASP (vasodilator stimulated phosphoprotein): S239 up
- VGF (VGF nerve growth factor inducible): S420 up
- VIM (vimentin): S5 up
- WRNIP1 (WRN helicase interacting protein 1): S65 up
- ZC2HC1A (zinc finger C2HC-type containing 1A): S292 up
- ZC3H13 (zinc finger CCCH-type containing 13): S1208 up
- ZC3H18 (zinc finger CCCH-type containing 18): S868 up; S487 up
- ZNF24 (zinc finger protein 24): S274 up
- ZNF592 (zinc finger protein 592): S1089 up; S322 up

Proteins with sites that go down (59):
- A9Z1X7: S547 down
- ACIN1 (apoptotic chromatin condensation inducer 1): S216 down
- AJUBA (ajuba LIM protein): S263 down
- ATAD2 (ATPase family AAA domain containing 2): S41 down
- ATXN1L (ataxin 1 like): S615 down
- BNIP2 (BCL2 interacting protein 2): S114 down
- CAAP1 (caspase activity and apoptosis inhibitor 1): S312 down
- CCNT2 (cyclin T2): S480 down
- CHAMP1 (chromosome alignment maintaining phosphoprotein 1): S476 down
- CNOT12 (CCR4-NOT transcription complex subunit 12): S691 down
- CSNK2B (casein kinase 2 beta): S209 down
- CTTN (cortactin): T401 down
- DLG5 (discs large MAGUK scaffold protein 5): S1021 down
- DMAP1 (DNA methyltransferase 1 associated protein 1): T445 down
- DNAJC5 (DnaJ heat shock protein family (Hsp40) member C5): S10 down
- DTD1 (D-aminoacyl-tRNA deacylase 1): S197 down
- DTL (denticleless E3 ubiquitin protein ligase adapter): T429 down
- EEF2 (eukaryotic translation elongation factor 2): S279 down
- ENAH (ENAH actin regulator): T489 down
- FMNL2 (formin like 2): S1016 down
- FOXK1 (forkhead box K1): S101 down
- GSK3A (glycogen synthase kinase 3 alpha): Y279 down
- HEXIM2 (HEXIM P-TEFb complex subunit 2): S76 down
- HOMER3 (homer scaffold protein 3): S159 down
- IGF2BP1 (insulin like growth factor 2 mRNA binding protein 1): T446 down
- IRF2BPL (interferon regulatory factor 2 binding protein like): S659 down
- IRS1 (insulin receptor substrate 1): S1101 down
- IRS2 (insulin receptor substrate 2): S365 down
- KAT6B (lysine acetyltransferase 6B): S1048 down
- KIF4A (kinesin family member 4A): S801 down
- LMNA (lamin A/C): S282 down
- MEPCE (methylphosphate capping enzyme): S60 down
- MLF2 (myeloid leukemia factor 2): S238 down
- MRE11 (MRE11 double strand break repair nuclease): S649 down
- MSH6 (mutS homolog 6): S14 down
- MSL1 (MSL complex subunit 1): S126 down
- MYH9 (myosin heavy chain 9): S1943 down
- NUMA1 (nuclear mitotic apparatus protein 1): T2055 down
- NUMB (NUMB endocytic adaptor protein): S295 down
- NUMBL (NUMB like endocytic adaptor protein): S324 down; S224 down
- PARD3 (par-3 family cell polarity regulator): S174 down
- PCBP1 (poly(rC) binding protein 1): S264 down
- PCYT1B (phosphate cytidylyltransferase 1B, choline): S315 down
- PGAM1 (phosphoglycerate mutase 1): S118 down
- PI4KB (phosphatidylinositol 4-kinase beta): S294 down
- PIKFYVE (phosphoinositide kinase, FYVE-type zinc finger containing): S88 down
- PKP3 (plakophilin 3): S314 down
- PLEKHA7 (pleckstrin homology domain containing A7): S631 down
- PPFIA1 (PPFI scaffold protein A1): S763 down
- RIF1 (replication timing regulatory factor 1): S2172 down
- SIK2 (salt inducible kinase 2): S587 down
- SNUPN (snurportin 1): S350 down
- SRRM1 (serine and arginine repetitive matrix 1): S874 down
- SRSF11 (serine and arginine rich splicing factor 11): S483 down
- TASOR (transcription activation suppressor): S927 down
- TFAP4 (transcription factor AP-4): S124 down
- THRAP3 (thyroid hormone receptor associated protein 3): S408 down
- TTC7A (tetratricopeptide repeat domain 7A): S182 down
- ZC3HC1 (zinc finger C3HC-type containing 1): S395 down

Proteins with sites that go both ways (9):
- BCLAF1 (BCL2 associated transcription factor 1): S268 up; S496 down
- DNTTIP2 (deoxynucleotidyltransferase terminal interacting protein 2): S381 up; S117 down
- GIGYF2 (GRB10 interacting GYF protein 2): S236 down; S30 up
- LARP1 (La ribonucleoprotein 1, translational regulator): S521 up; S165 down
- MAP4 (microtubule associated protein 4): T521 down; S787 up
- MYBBP1A (MYB binding protein 1a): S1163 down; S1308 up
- PARN (poly(A)-specific ribonuclease): S557 up; S163 down
- SRRM2 (serine/arginine repetitive matrix 2): S2132 up; T2289 down
- TNIP1 (TNFAIP3 interacting protein 1): S442 down; S403 up

Signature: VANDETANIB
